CPC020 A549 6H-BRD-K62300190-10.0
Homo sapiens, Enrichr library LINCS L1000 Chem Pert

Set type: genes differentially expressed after treatment with a drug or compound
Resource: https://clue.io/

Up-regulated or higher (64):
- CCNF (cyclin F)
- GNAQ (G protein subunit alpha q)
- C5 (complement C5)
- ZNF862 (zinc finger protein 862)
- GATA4 (GATA binding protein 4)
- MDN1 (midasin AAA ATPase 1)
- C6orf62 (chromosome 6 open reading frame 62)
- ATF5 (activating transcription factor 5)
- ASRGL1 (asparaginase and isoaspartyl peptidase 1)
- GRIK1 (glutamate ionotropic receptor kainate type subunit 1)
- DLEC1 (DLEC1 cilia and flagella associated protein)
- NEU2 (neuraminidase 2)
- TRIM13 (tripartite motif containing 13)
- RASGRP2 (RAS guanyl releasing protein 2)
- CA14 (carbonic anhydrase 14)
- DYNC1LI2 (dynein cytoplasmic 1 light intermediate chain 2)
- ATXN2L (ataxin 2 like)
- SLC27A3 (solute carrier family 27 member 3)
- ZNF821 (zinc finger protein 821)
- IL17RC (interleukin 17 receptor C)
- TNFRSF9 (TNF receptor superfamily member 9)
- CDK5RAP3 (CDK5 regulatory subunit associated protein 3)
- AOX1 (aldehyde oxidase 1)
- ITSN2 (intersectin 2)
- LRPAP1 (LDL receptor related protein associated protein 1)
- TOR1AIP1 (torsin 1A interacting protein 1)
- CAB39 (calcium binding protein 39)
- ITPR2 (inositol 1,4,5-trisphosphate receptor type 2)
- CTSL (cathepsin L)
- CD4 (CD4 molecule)
- BMAL1 (basic helix-loop-helix ARNT like 1)
- FPGS (folylpolyglutamate synthase)
- ZNF83 (zinc finger protein 83)
- LST1 (leukocyte specific transcript 1)
- C2CD5 (C2 calcium dependent domain containing 5)
- ZWILCH (zwilch kinetochore protein)
- ELAC2 (elaC ribonuclease Z 2)
- PLXNB2 (plexin B2)
- ELAVL1 (ELAV like RNA binding protein 1)
- PODNL1 (podocan like 1)
- NPRL3 (NPR3 like, GATOR1 complex subunit)
- GNAT1 (G protein subunit alpha transducin 1)
- FMO2 (flavin containing dimethylaniline monoxygenase 2)
- CBLL1 (Cbl proto-oncogene like 1)
- H2AC11 (H2A clustered histone 11)
- AFF1 (ALF transcription elongation factor 1)
- CAPN1 (calpain 1)
- DPYSL4 (dihydropyrimidinase like 4)
- NPY (neuropeptide Y)
- FZD7 (frizzled class receptor 7)
- CHERP (calcium homeostasis endoplasmic reticulum protein)
- ENTREP3 (endosomal transmembrane epsin interactor 3)
- COQ8A (coenzyme Q8A)
- RAB11B (RAB11B, member RAS oncogene family)
- ARIH1 (ariadne RBR E3 ubiquitin protein ligase 1)
- ADAM20 (ADAM metallopeptidase domain 20)
- LRCH1 (leucine rich repeats and calponin homology domain containing 1)
- AGPAT2 (1-acylglycerol-3-phosphate O-acyltransferase 2)
- DNAJC15 (DnaJ heat shock protein family (Hsp40) member C15)
- ANK1 (ankyrin 1)
- BTF3P11 (basic transcription factor 3 pseudogene 11)
- PROS1 (protein S)
- NUP85 (nucleoporin 85)
- MSX1 (msh homeobox 1)

Down-regulated or lower (55):
CACNA1I, CLDN11, COL10A1, SMC3, NRG1, KCNA2, KLK13, CTTN, PHC1, PIMREG, FAM149B1, GNAS, MFNG, GNAT1, DYNLL1, PLEKHH3, ABCF2, MROH9, APBB2, RETREG2, ANGPT2, ARIH2, CNOT4, DPF2, ID4,
MELK, CBLB, DICER1, B4GALT7, PEX5, GTF2E2, DTNA, HAVCR1, BRD3OS, PPID, OXCT1, ACO2, EID1, NR0B1, DDX17, CCND3, OTUB1, KRAS, XBP1, CPNE6, ATP2A3, USP14, CR2, KNL1, HNRNPH2,
CDC45, TAF6, RAI14, NPAS2, PARP2
